Organism: Homo sapiens
Source: CM4AI KOLF21J CRISPRi Gene Perturbation Atlas, Harmonizome

Up-regulated genes (272):
LRRC38, CMTM5, PNLIPRP1, CSF3R, ITGA8, CEP20, OR2A25, CEBPE, NCCRP1, MEIS1, ALG10B, ELP2, SHCBP1L, PANX2, STARD6, RTP3, CNN3, FGFBP2, C18orf63, AQP4, SPINT3, DTWD2, SLC2A2, ZNF99, CH25H,
PRSS37, GMCL2, LOC124901449, FAM151A, MRC1, MYL7, DACH1, CCL27, DIPK2B, NDST4, HSPA6, ADAM8, SNAP47, KIF12, PCARE, SLC36A2, GPR21, ABCC9, ARHGEF15, TAL2, DLX4, AFMID, HBZ, CARS2, CD300A,
RGCC, FANCE, BIRC5, LRRC24, DMRTC1B, LRRC73, SLC34A3, FAM181B, NOG, GARIN6, PER3, ASPN, PMEPA1, BTK, CFAP184, IL23R, NOC2L, SERPINE1, MOV10L1, PPP1R14D, SULT1B1, CRYGA, A4GALT, BMX, GYPB,
CPHXL, MCFD2, SULT6B1, SLC25A22, ZNF311, OR2AG1, CHAF1A, WFDC9, BTNL9, ZC3H11D, TRRAP, FKBP15, TLX3, TMDD1, SIM1, PSD2, CCDC152, OR9H1, DDX53, RRH, PRSS55, KIF2B, PHF14, DUSP6, IFIT2,
EXOSC8, IL22RA1, MAP3K19, CD5, IGSF22, ZIC4, CD47, LAMB3, DNAJB4, TMEM176A, DHRSX, C13orf46, ARHGAP27, PRSS53, ZDHHC21, MT2A, AQP8, ZAR1, HCST, CBS, NPHS2, REN, CLPX, MEIG1, GHRH,
SLC6A18, STRIT1, FAM167A, CFAP90, SERPINB11, CLEC18A, CD164L2, TMEM229A, IRF2BP1, TAFA3, ROR2, YPEL4, DGAT2L6, KRTAP13-4, DNAJB13, TWIST1, PDCD1, GGT6, SLC26A4, PTGER1, SMPD3, GOLGA8T, AVPR1B, S100A2, XIAP,
LAMP5, MYOM3, USP31, KLK15, LY6K, CCDC177, NLRP6, RGPD1, SFTPB, ABHD15, ARHGEF7, GNG2, TBXT, NAMPT, MDFIC2, KIFBP, IL12A, PAX7, UBA7, SLC7A6, MAGEA12, CACNG2, TMEM235, MYO1G, NOD2,
S100A1, DNAH6, NFATC2, CLEC4G, GOLGA6C, TAF1D, NPIPA8, GREM1, AKR1B1, NLGN4X, TMIGD1, PMCH, SPATA9, PLA1A, CDIP1, COL6A5, GLIPR1, DLK2, TDRD7, NEIL3, RGS4, IL10RA, ABLIM3, TENM3, PREPL,
MNX1, LMX1A, IZUMO4, ZPLD1, LOC124900192, CDK5RAP2, TMUB1, GNA15, AP3M1, CDKN2A, ZACN, OR7D2, GBX1, CSF1R, TMEM271, TLDC2, AMN, SLC12A6, NIM1K, ADPRS, PRPF38A, F2, SLC25A34, GPR12, LRP8,
RAPSN, NANOS3, LINGO2, TM4SF5, CCNO, NYX, TMEM176B, AFTPH, CD177, SERTM2, AOC1, TEKT5, GFI1, EFCAB3, BMP3, FAM180B, ATN1, GLRA3, HES7, FKBP6, CDHR1, MAPRE3, KCNE2, SQOR, GNPDA1,
FOXRED2, MYH1, SEMA6B, KLHL35, TRIM55, LILRB3, SPINK6, IL1RN, THEMIS, ZNF843, KLK4, NEUROD2, KLK6, NBPF8, LIMK1, LIX1L, NPIPA6, OLFML1, WNT7B, BANF2, ALOX5AP, GJD2

Silenced gene: FLT4
